Gene set: Expression In Ctip2 Null Vs WT Mouse Striatum GSE9330
Species: Homo sapiens
Database: Enrichr library HDSigDB Human 2021
Study: GSE9330
Set type: gene signatures collected for Huntington's disease research
Resource: https://www.hdinhd.org/

Genes (1510):
THSD7B, RAB2B, RPL37AP8, HIP1R, EZR, HMGCS1, IRF2BPL, RGS6, CNTNAP2, ZMIZ1, FRMD4B, HOOK1, SENP6, NEFL, GPRIN1, FAT4, LEFTY2, IVNS1ABP, FBXO32, FAM156B, SYT13, ADCY2, B3GNT2, HSPA1A, NXPH1,
MEIS2, XPR1, CDH8, COL11A1, FAM156A, FAABTP, SLC1A2, CBX1, AHI1, SLC4A10, LRATD2, PRP4K, TNRC6A, BCL11A, OLFM3, TSPAN5, ARMCX4, SGMS1, PCDHA11, LRCH3, ENO3, CDH22, GSAP, CNRIP1, TGFA,
SEMA3C, LNX1, UBE2B, HINT2, LST1, GPR153, SERTM1, DLG5, UBAP2L, GNAO1, SOX11, PDS5B, PCDHA2, CFAP20DC, KCTD15, ACSL4, STMN2, FGF14, CASD1, LMAN1, CAPZA1, TSPAN31, LARP1, HECTD1, CACNG2,
TMEM121, SH3RF3, PAIP1, ZNF697, FOXP2, KCNC4, DPP10, RESP18, DLK2, PHYH, KIF5C, TNRC6B, DECR2, ASTN1, NABP1, TUBA4A, PCDHB16, KCNC2, DONSON, RAB7A, RCN1, EPB41L3, CAMK1D, UBE2D2, TSC22D1,
SEPTIN3, YY1, TMEM35B, FGF12, THAP7, XKR4, AKR1B10, THUMPD3-AS1, NAP1L3, NANS, SYNM, CMAS, ICAM5, CADPS, MALAT1, RGS12, NRCAM, RUNX1T1, SPEF1, WDR6, CBX5, TRAF3, AK5, BIRC8, DPYSL5,
SPON1, IGFBP4, NTS, ABCG4, ZFYVE28, TSPAN6, DHRS7B, PPP1R12A, SLC25A15, PIAS3, LUC7L3, RETREG1, PPP1CB, UBE2H, MDGA2, JAK2, PEG3, ZFAND5, ANKRD29, KCNQ2, MAPK1IP1L, SINHCAF, SMAP1, STK26, MAP1S,
NT5DC3, EXOC6, SHISA4, KCNA4, CNTN2, SCN2A, SESN3, CCDC6, LYPD6, MTPN, PPP2R2C, TMEM158, COX7C, EPHA7, GALNT18, FAM169A, TRIM3, POLR3B, ADAR, VWA5A, POU2F1, FREM2, KIAA0408, ZCCHC7, OLFM1,
KLF9, CRLF1, PLIN2, RCAN2, TRIM9, TTC14, AK3, DMXL2, EFR3B, USP33, CISD2, PCDHA8, LHX6, TTLL11, RAB36, ELAVL1, ATG2B, PDE4DIP, WNT2, DPH3, OTUD1, RUSF1, DDX6, SIVA1, GFRA2,
EYA1, ARID1B, MMP17, BCL11B, SNHG6, NCAM1, RAB3C, CNOT6, ALDH18A1, STRBP, KLHL32, LPL, TRIM41, TACR3, RIF1, RBPJ, TARBP2, OPHN1, PLAT, PNMA8A, GDAP1L1, RASGRF1, RBMS1, NRTN, CMC4,
LYPLA1, SLC8A1, RIMKLB, DHDH, GABRA1, NRP1, RBM39, REEP5, ATN1, TMOD2, SLITRK4, ZSWIM6, ZBTB20, SLC5A3, PNOC, ZBTB44, GMPS, GART, FAM20A, NPFF, MAP2, ARHGAP21, DEPTOR, THBS3, HNRNPU,
RDH10, HSPH1, YLPM1, LZTFL1, DCLK1, NRROS, EEF1D, HSP90AA1, FHDC1, LUC7L2, CGGBP1, CDKN2D, CD302, COPA, BNIP2, CEMIP2, SCARB2, DNAJC6, PCDHA4, FNDC9, HSDL2, CALB2, ZNF322, COL9A3, SOX12,
SPSB3, GPRASP2, CHL1, YWHAQ, GABRG3, TMEM179, KLHDC2, SNX16, VXN, DLX1, VLDLR, RAB31, CETN2, NOVA2, NEGR1, CENPP, SERBP1, ZUP1, PCLO, KHDRBS3, ILDR2, TMEM74, GRB7, CHST11, VPS29,
PAK3, PIN1, SYNJ1, SERF1B, SORCS3, ATP2A2, BAG2, MGAT5, IMMP2L, DCAF12, CTXN2, CEP41, BAZ1B, ASB11, ZDBF2, GSK3B, TUBA1A, GPX1, SERF1A, ANGPT1, PEA15, SEPTIN9, NT5E, SSBP3, ITIH3,
TUFT1, CACNG4, PLCB4, BRINP3, PRKAR2A, DPH3P1, NLN, MOCS3, MEIG1, NNAT, SH3PXD2B, CDKN1B, IGSF21, BRWD1, KANSL1, MTCL3, TSPAN13, BLOC1S2, RIT2, GPAT3, TUG1, PLCXD3, WASHC4, ADAM10, TTC3,
DZIP1, MED13, FHIP1B, SOCS5, TBCCD1, CX3CR1, PRDM2, RNF38, ARL6IP1, HNRNPCL4, CDC25C, STON1, TCF4, SMAD1, EMID1, LAMP5, ST6GAL2, YPEL2, SMAD2, RBP1, MRPS25, ZNF326, SOX2, KNDC1, RPS6KA6,
PHIP, NFIB, VAMP4, TMEM242, REEP1, TMEM108, PCDH15, BORCS7, STAMBPL1, PHTF2, SLC39A10, ITSN1, FABP3, LMO1, GRM3, PCDHA5, COX8A, SELENOM, SHMT1, SULT2B1, LRRTM3, ATOX1, NUBP2, MAP1B, FSTL1,
DGAT2, ZCCHC14, PARS2, RAB6C, POU3F4, CHIC2, CSDC2, MACF1, FBXO22, TCEAL1, CDV3, TNPO1, IGFBP5, FHOD3, SH3BP4, THY1, PDGFC, MXD3, MARCKSL1, TARDBP, CD83, MPEG1, CELF2, GPR6, TMTC4,
TMED7, SMPDL3B, LAMP2, GPRASP1, CHAF1B, CHMP2B, CNN2, MBNL2, PSMD1, CHD8, TRIO, NECTIN3, METTL22, HIBCH, PRRC1, TXNL1, RESF1, PCDHGC4, DNM2, HTR7, HSP90AA4P, ST7L, PNISR, SLC36A4, GABRA3,
GNB4, FMR1, S100A10, GNAI2, HABP4, SLC16A4, MYH8, PDE10A, STON1-GTF2A1L, DLC1, GRIP1, TLCD4, UROD, ERGIC2, NPAS2, RABL2B, TSEN54, PYCR2, STK38L, SULF2, FAM110D, PRKAR2B, LRRC27, MGST1, RAPGEF3,
CILK1, ETNK2, STRIP2, TMX4, TAF5L, RIMBP2, PPP1R14A, RUFY3, OARD1, DDX60, KIT, OSBPL3, KLF12, RASGRP1, PGRMC1, SRXN1, WDR73, SPINT2, IFT81, ZFHX3, LIN7C, SATB1, RXRG, SMIM30, FBXO17,
C1QA, GKAP1, OGFOD3, GAS1, PCDHAC1, RELCH, MXI1, FOXP4, ZNF292, EPHB2, PPP1R26, RASL11B, MSANTD3-TMEFF1, HNRNPUL2, TNFRSF21, HNRNPR, YPEL1, CACNA1B, PRKRA, AFF2, CRYZL1, DHRS1, DCAF7, GFRA1, RPL37A,
PROKR2, MEG3, HEBP1, STEEP1, TULP4, WDFY2, CA11, CACNA2D2, FAM13B, DPYSL3, MECP2, MRPS7, ZNF768, EPHA3, NEXMIF, MAGI1, NAV1, ELAVL3, CLSTN2, IGDCC4, ARC, ATG16L1, RABGAP1, SOCS3, HNRNPCL2,
MEST, HNRNPD, CRACD, GDAP1, HSP90AB1, PCP4L1, PCDH18, DYNLT1, PLPP3, RAB6D, MAP4, CCDC177, SSH1, RSPH9, RC3H2, ZNF711, PLXNA3, PLCD3, FAM193A, HIVEP1, TMEFF1, P4HTM, NEXN, ZMYM4, PABPN1,
PCDHA13, DNM3, ACTR3B, BACH2, CCDC107, PNPLA8, ZCCHC3, GPR26, OMA1, POLR2A, RBM43, PANK4, ETV1, PCM1, NINJ1, SSPN, TSC22D2, PCDH8, EIF4G3, NIPSNAP3A, CCND1, ZFAND3, SNAPIN, PKNOX1, CLCN3,
AKR1B15, MAP3K5, G2E3, RABGAP1L, CSRNP3, PDXK, WDFY1, MN1, MLLT3, ZNF608, EFTUD2, TOX, EPS15, SERINC1, CD44, PHYHIPL, ZNF451, RAB18, EXOSC6, SSX2IP, ANK3, TUBA1B, UBQLN2, DDIAS, DCP2,
GFPT1, DCTD, PACRG, SGIP1, PRKAA2, RELN, HSPE1, PCDHA3, SORBS1, GNG5B, DENND1B, ST6GAL1, NUP155, MOK, KLHDC10, MAPK8, EPHA5, RGS7BP, PCDHA7, PCDH17, PDIK1L, ME1, CCNG1, TIPARP, NFASC,
FAM117B, RAP1B, CADM1, RBFOX1, NSMCE4A, PDE5A, ZCCHC18, KIZ, ORMDL1, RIN1, NDUFB10, TMEM178A, MCUB, VEGFC, MYO5B, ZDHHC20, SHB, IAPP, TLK2, GRIA1, PPP2R5C, PCDH9, NKAP, ACSL3, ATF2,
ELAVL4, KHDRBS2, SPSB4, ARMC8, DUBR, CNTFR, SFRP1, GNE, AKAP12, ZFPM1, ATRX, EBI3, TCFL5, ZNF804A, EFNB3, LEMD1, TGFBR1, TOMM22, KIAA1958, LYZ, ZFP3, LRRN1, SYN1, UBE2V2, CAMKMT,
PURG, CELF5, SLC25A36, GRM1, CHN2, NAP1L5, COPS9, ST7, PIP4K2A, MARCHF1, SHROOM2, KIF26B, DACH1, LRRN3, PTDSS2, ZYX, TMED7-TICAM2, PATJ, SMARCA2, INF2, CTSV, SAFB2, PGM2L1, SOX4, AS3MT,
QKI, NELFB, WSB1, PGAP1, DUSP3, HK1, PLEKHG2, NAPB, N4BP2, APBB2, DMKN, CNN3, TAOK1, NUDT19, NALCN, AMZ1, IDO1, HECTD2, VCAN, RPRM, RASAL1, TGM2, ENPP3, MCM7, PCDHA1,
MAPK6, ZNRF1, TENM1, ZNF207, RALYL, GNG7, CPSF6, RSRP1, GABRB2, CD1D, MFAP3L, NSF, SLBP, CALM1, DANCR, RHOB, DUSP4, ACACA, HTR1B, LONRF3, ITGA6, GAS5, ID4, TCAF1, EHD3,
CXCL14, GLUL, KLF11, CAP1, PIK3R1, ABTB2, ZMYM6, PINK1, CRACDL, STX6, MARK1, LANCL2, ABHD14A, RSU1, PLXND1, NLGN2, TMEM269, AGO4, FHL2, FAM168A, ELF2, SELENBP1, KDM2B, TAFA2, NRG3,
DAB1, LASP1, DCLRE1A, TUT4, ROBO1, ARPIN, PROSER2, CLU, HDAC11, CTR9, SLC32A1, GDA, PRMT2, GPATCH8, DCX, HECA, IGF1R, SERPINE2, ATP6V1A, SGCE, LPGAT1, FBXO3, GRK3, ZNF707, SLC9A7,
PLAGL1, RAP2C, MTSS1, AREG, MAPT, APBA3, RASAL2, CRIM1, ARRDC4, RERE, HPCAL1, BNIP3, NELL1, KLHL15, PNMA8B, ZMAT4, TXNRD1, ZC2HC1A, PTP4A2, LUC7L, DST, FMNL2, PLA2G6, TLE1, SAT1,
ZNF318, ARF4, TSPAN9, EEF2K, KLF6, ASXL3, APBA1, PRAG1, PDE4B, CD164, VPS13D, ASNS, GOSR1, TAB1, GNAL, GALT, SLC35A3, HDAC1, ZNF618, TRUB2, MINAR2, NT5DC2, SRSF10, PDZRN4, SETX,
ANKRD63, CRKL, HSP90AB3P, ENDOD1, INSYN2B, LAMA2, NRSN2, GNG13, TEAD1, AMN1, STARD10, LPP, TESC, DLX2, SYNDIG1L, STMN4, CXADR, YWHAH, HDDC2, MIDEAS, ACRBP, SSBP2, AARS1, ZNF606, ABI2,
FILIP1, B3GNT5, GREM2, ABHD5, KIAA0930, CSTF2, TNR, PRNP, PBX3, TMEM107, TMEM230, HECW1, CAT, ARMCX5-GPRASP2, IL6ST, DNAJB6, FRMD6, COPRS, SRPK1, IQCJ-SCHIP1, CEP170, DSCAM, MSI2, HIP1, HIPK2,
GABRA2, CUL3, ACTN2, GPHN, RTN4RL1, CACFD1, EPB41L5, MYCBP2, DNMT1, TSHZ2, CDPF1, CUEDC1, CDKN1A, ACOT1, RASGRP2, ACAD9, ZNF878, HAP1, UBA6, RCBTB2, OPA1, MARCHF7, YTHDF3, RBM26, PLK2,
PGAM2, CTDSP2, DLK1, LCMT2, SIX3, GTF2IRD2, GRIN3A, KATNAL1, NEBL, MFSD6, P2RX2, ANKRD44, SCG2, PAFAH1B1, SEZ6, CTSL, SHISAL1, EFNB2, ELAVL2, GRN, KIF13A, EPB41, PCDHA6, TTC33, CITED2,
NEK3, LDOC1, EIF1AX, PPM1B, ETS1, SOX6, LRP10, GLRX, ZSWIM7, SCD, SAP30, ZNF521, PRKCA, SYN3, RNF152, DBP, PSPC1, FAM241A, PLXNC1, SLC6A1, CYP51A1, ETNK1, IGF2BP3, PBX1, MATR3,
ITGAL, L2HGDH, ZFAND6, SCGN, SLC18A2, TOP2B, RFXAP, MID1IP1, BNC2, NTM, PROKR1, SULF1, NSMCE1, SPTSSA, CHD6, SMC4, DNAJB14, SEZ6L, DYNC1I1, CDK14, ASB4, KCND3, SYT9, KTN1, SP1,
NUDT8, CHD5, SHISA9, ZYG11B, MAST1, ZBTB46, KLHDC4, NDUFB9, PKIA, GLB1, CBLL2, UGCG, GAS7, RPRML, LY86, NENF, HS3ST5, ACOT2, MARCHF8, TMEM45A, KIAA1671, ASRGL1, HNRNPH1, HEXB, GYG1,
RBM25, SNX8, ALCAM, DRD1, RAD18, CELF4, TEX2, EGR3, AKAP7, MAP7D2, NUDT6, PKNOX2, RACGAP1, MPPED2, KCNA1, BNIP3L, MED9, RIDA, NIP7, RABL2A, KRT39, MAP6, DZIP3, TENM2, USP14,
SYNPR, EVI5, C1QTNF12, GMPR, PLXNA1, TSGA10, TMEM167A, POMGNT1, NXT2, DBNDD2, GABRD, TUB, MICALL1, MAF, SPATA13, USPL1, INTS6, VAT1L, PKIG, ZCCHC12, MAFB, CHCHD10, ARHGDIB, PTCHD4, PRKG1,
SLC24A3, RAB4B, RSRC2, PROM1, OPCML, ZNF879, DTX4, NGEF, CCDC50, RAMP1, PDPK1, FAM32A, PPM1L, USP29, PIK3CA, SERGEF, LIG1, MTCP1, CPNE5, LEFTY1, TMEM65, NKAIN4, ZNF24, DBN1, GSPT2,
SPOCK2, LHX9, OGT, TOMM7, PSMC3IP, DDC, EPM2AIP1, NPEPPS, PCDHA9, SFPQ, SAMD10, TMEM130, PPP1R12C, BICD2, NOVA1, SLC12A5, RCN2, SEPTIN11, SEPHS2, PTEN, SLITRK1, PCDHAC2, SRRM2, KICS2, CASQ2,
RIMS1, CDS2, BICRAL, CACNG1, GNG5, TMEM268, SPIRE1, SMARCC2, ST8SIA2, TSPOAP1, BAZ2B, RMDN1, ARL4A, MICAL1, STOX2, PPP2R3A, SYT1, SCN3A, ZSCAN2, NDRG1, TMEFF2, MACROH2A2, UNC5D, THOC7, ZFHX4,
ANK2, SMARCA1, PANTR1, TNFAIP8, CDH10, KCNIP2, TBC1D2B, SLC25A27, ASB2, SLC12A7, RAP1BL, SUPT16H, INA, EHBP1, B2M, VWC2L, TEX19, SRM, CADPS2, CASP3, POLB, SCAPER, PUS1, HDGFL3, DIAPH2,
CLMP, KIF21B, ENTPD4, TUBB4A, RAB6B, RHOU, FBLIM1, CPEB2, DCLK3, GLRA2, LIN7B, SPINDOC, CROT, B3GALT1, APPL1, HMGCLL1, PSMB10, WDFY3, ZNF704, PLEKHH1, PTPRS, DDX54, NSD3, G3BP2, CENPW,
CCDC47, PUM1, RNF115, TMCC3, APPL2, MTPAP, NPEPL1, LGR4, LRFN2, TSN, CAMKV, UBA5, SCN3B, ARHGEF7, BNIP5, ACBD4, CRABP1, ATF5, SCHIP1, SPRED2, PDCL, VSTM2A, CCDC85A, LGI2, DNPH1,
CCNJL, CNTLN, ATP11B, GNAI1, NRXN3, DNER, GRHPR, RAB6A, PRMT8, B3GAT1, ARPP21, PRR36, CCDC88A, DIPK2A, IFT38, CCDC91, HSPA1B, TM9SF3, PIK3R3, RAD21, IRS1, PCDHA10, RPP25, HNRNPC, COXFA4,
HS2ST1, ANKRD11, ITPKA, HSP90B2P, CPNE8, SYNCRIP, OXNAD1, TNIP1, MSRB1, XIAP, RAB22A, PLD6, TTI2, TH, GAD2, DCC, IMPA2, ADCY1, NTSR1, ZNF25, RNF2, IDS, SRRM3, ATAD1, MZT1,
TMEM231, TXNIP, DISP2, REV3L, GNB1, INSYN2A, GTF2IRD2B, RO60, SLC25A29, PPM1E, FIGN, TOR2A, NCBP2AS2, ZMYND11, CBFB, CYP4X1, LRRFIP2, AMOTL2, MARCHF6, UBOX5, NKAIN2, PDP1, KCNIP3, POLR1E, DERA,
GPI, ATP5MC1, GAS6, RNASEL, CHST1, SMUG1, MAP4K1, CBLL1, CAMK1, GNPDA1, VPS13A, FUBP1, SMAD3, EIF1AY, GPM6A, GSTM3, HSP90B1, LAMTOR5, SUB1, ELOVL6, CTBP2, ALG2, NSD2, TIAL1, OXR1,
FLRT1, CARHSP1, RNF11, CBFA2T3, FBXW8, LURAP1, CMIP, SEC61A2, MLF1, CXXC5, RGS3, PRR13, BMPER, DLX6-AS1, HRH1, FAM199X, HNRNPA3, GNG2, BEST2, DNAJC15, MANBA, PALM2AKAP2, ULK2, WDR7, HNRNPCL1,
SLC38A1, BICD1, CLASP1, DCK, SRP9, LRRC73, DDAH1, PPM1H, ABCA1, FEM1B, PINX1, BAIAP2, ZBTB10, CYB5B, CHGB, INPP1, AVPI1, REEP3, ZNF445, KIF21A, ADARB2, UBASH3B, TOX2, RB1, DOCK5,
MAP3K1, SPRED1, RAB10, LONRF2, CTPS2, PPP1R1B, CHRM1, CDC37L1, CDC50A, ZNF503, HNRNPA2B1, CUX2, COL4A4, NCMAP, HMGB3, FHIT, PDPK2P, SIN3B, PSD, SS18, CARD19, CALD1, PTPRG, PLS3, PTPRO,
RGS8, ENTPD3, MRPS16, PRRG3, GAD1, UPF3B, GIGYF2, EBF1, ZNF827, BCL7C, KCNA5, PTK2B, DUSP14, ADORA2A, ITGB8, CEP120, SHD, STK3, NRBP2, PTPRE, TSHZ1, SAMD4A, NEFM, DDX17, NETO1,
PARVA, MYT1L, LANCL3, AHCYL1, GABRG2, SAMD12, TRRAP, CDH2, CDH13, SERPINI1, AMN, VBP1, CBLN4, NDUFB4, SYT10, TPM4, ERMARD, RWDD4, GUSB, PHLDA1, KITLG, CXXC4, AMMECR1L, GALM, ADAMTS2,
VSTM2B, GNAQ, CAMTA1, TRIM24, NEDD4L, MIR100HG, SLC35F1, NRGN, CCDC88C, PREPL, PANK1, CDH4, NMNAT2, BCL2L11, ARHGEF12, KDM1B, SH2D5, LRRC75B, WDR26, NIPSNAP3B, NHSL2, MAGEL2, KCNIP1, VEZT, GRIK3,
PI4K2B, RGMB, TRIM37, SNAP91, SNHG11, DACT1, GRM4, NUDT21, ELP2, MXRA8
